CA-32-XV05_0.1uM
Homo sapiens, Harmonizome dataset NIBR DRUG-seq U2OS MoA Box Gene Expression Profiles

Dose=0.1uM, Alrestatin, Aldose Reductase Inhibitors targeting AKR1B1 (Novartis, 2120)

Link: https://pubchem.ncbi.nlm.nih.gov/compound/2120
Set type: drug perturbation
Association: gene-drug perturbation associations by differential expression of gene following drug perturbation
Measurement: gene expression by RNA-seq

Increased expression (6):
- IGFBP1 (insulin like growth factor binding protein 1)
- VKORC1 (vitamin K epoxide reductase complex subunit 1)
- RPL37 (ribosomal protein L37)
- RPS16 (ribosomal protein S16)
- RPL11 (ribosomal protein L11)
- TIMM8B (translocase of inner mitochondrial membrane 8 homolog B)

Decreased expression (3):
SCAF1, RBMS2, PPP2R1A
